Organism: Homo sapiens
Source: Harmonizome dataset CMAP Signatures of Differentially Expressed Genes for Small Molecules
Set type: small molecule perturbation
Association: gene-small molecule associations by differential expression of gene following small molecule perturbation
Measurement: gene expression by microarray

Increased expression (99):
ABCB6, AHI1, ALDH7A1, APOE, ARHGEF10L, ARID1A, ARID3B, CASKIN2, CCDC85C, CCDC9, CES3, CFAP410, CLASRP, COPZ2, DAG1, DDO, DLGAP4, DNMT3A, EPB41L1, EXOC7, FGFR2, FLJ42627, GFER, GJA4, GJB3,
GRB10, HEXA, HOXA4, IL4R, INHBA, IRF6, KCNF1, KDM6B, KIF1C, KRIT1, LARP7, LPCAT4, MAP4, MAPK11, MAPKAPK2, MARK4, MC1R, MEG3, MST1, MTCL2, MYO9B, NBEAL2, NCDN, NCR2, NFKBIB,
OAS2, OPA3, OSGIN1, PAPOLA, PDAP1, PDLIM5, PER1, PITX1, PPIL2, PPM1F, PRELID3A, PRMT2, PTP4A3, QTGAL, RAD23B, RELB, RPS6KA2, SDS, SEC14L1, SEMA3B, SHMT1, SIK2, SIPA1L3, SIVA1, SLC12A8,
SLC16A3, SLC35C1, SLC9A2, SMARCD1, SMG6, SMTN, SOX9, SPRR2B, SPTLC2, SRCAP, ST3GAL4, SVEP1, TMT1A, TRAK1, TRIM31, TTC9, USF2, USP36, VPS33A, ZBTB43, ZNF133, ZNF16, ZNF205, ZNF609

Decreased expression (100):
GLMN, CUEDC1, STK16, SCUBE2, MXD3, ZMAT5, RBM42, STBD1, LINC00115, CSTF3, GHR, ERF, NDUFA1, PCF11, PDSS1, DHX16, NCAPD3, GUF1, WDCP, MBTPS2, IRF2, UBE2S, NSF, DSE, KMT5A,
REEP1, GCA, NAPG, CLDND1, VAV1, MEIS1, LMAN2L, GTF2H2B, LEMD3, H1-0, MIS12, NMU, ABCC6, ZNF211, LGALS1, CHST11, GTF2I, VCPKMT, RHOC, MACO1, TMEM38B, INPP5E, BBS1, MXRA7, ZBED8,
COCH, ACADSB, ISG15, TCEAL1, BIK, MAPK3, SLC25A21, TMEM33, TAF12, RCOR3, MKNK2, EFHC1, MAFB, IFI6, NHEJ1, UBA3, B3GNT2, HMGB3, RIT1, GNA12, PSENEN, MUM1, FUZ, APOBEC3B, C21orf91,
PCTP, ANKS1A, TTF2, RP2, RRN3, CLASP1, CDC73, SH2B3, PRR3, MEIS2, VPS39, OXR1, CUL2, FZD3, NFS1, CIAO3, EXOC5, LMNB1, SMPDL3A, CDC37, CENPQ, RASSF1, BCAS4, SUV39H2, SHROOM2

Gene set: hesperetin-5350
